FOXO1 KD MOUSE GSE6623 CREEDSID GENE 505 UP
Mus musculus (genes given as human orthologs), ChEA3 benchmark signatures

Content: genes that go up after a single transcription factor is knocked out, knocked down or overexpressed (GEO study)

Genes (317):
ABHD17B ABRACL ACTR2 ACTR3 AGPS AK4 AKAP11 ANKRD28 ANKRD46 ANXA1 ANXA3 AP3S1 APAF1 ARFIP1 ARHGAP11A ARHGDIB ARMCX3 ASAH1 ATAD5 ATP11B ATP5F1E ATP5MK ATP6AP2 ATP6V0E1 ATP8B4
B2M B4GALT1 B4GALT6 B4GALT7 BUD31 CALM1 CANX CAPZA1 CASP1 CASP7 CASP8AP2 CBFB CCNB1IP1 CCT6A CD34 CD47 CD48 CDK1 CDK6 CEBPA CEP97 CEPT1 CERS6 CETN3 CHDH
CHORDC1 CHST13 CHSY1 CITED2 CKAP4 CMTM7 CORO1A CORO2A COX15 CPNE1 CPNE3 CRY1 CSGALNACT2 CST3 CST7 CSTF2T CTSG CXCR4 CYCS DBI DCAF12 DCAF13 DCTN5 DERL2 DHCR7
DIO2 DKC1 DNAJC13 DNAJC15 DNAJC3 DPY30 DSTN DTX3L DTYMK E2F3 ECT2 EEIG2 EIF1 EIF1AD ELANE ELMOD2 ELOVL5 ELP2 ETFB EXTL2 F13A1 FAM107B FAM111A FAR1 FAR2
FBXL14 FKBP1A FLI1 FOXO3 FRMD4A FSTL3 FXYD5 GABPB1 GAPDH GET1 GFI1 GLO1 GNG10 GPD2 GPR171 GSR GYG1 HAX1 HHEX HK2 HNRNPA2B1 HP HPS3 HSD11B1 HSP90B1
IDH1 IFITM3 IGSF6 IREB2 ISCA2 KCTD20 KDELR2 KLHL9 KRTCAP2 LBR LCP1 LGALS1 LMO2 LNX2 LPGAT1 LRATD2 LRRC40 LUC7L3 LYN MACROH2A1 MACROH2A2 MANEA MANF MAP3K5 MAPKAPK3
MAT2A MCFD2 MDC1 MDH1 MED21 MED7 METTL6 MGAT5 MLEC MLKL MOB3A MORC3 MPO MRPL24 MRPL44 MS4A3 MSL3 MYB MYC MYL12B MYL6 NCAM1 NIN NKG7 NLRC5
NME2 NNT NUDT3 NXT1 OGFRL1 OSBPL8 OSTC OSTM1 P4HB PARL PCNA PDIA3 PET100 PGAM1 PGK1 PIGQ PIK3R1 PIP4P2 PKM PKP4 POGLUT2 PPIB PPIP5K2 PPM1H PROM1
PRTN3 PSAT1 PSMB9 PSME1 PSME2 PTGR1 PTRH2 RAB21 RAB31 RAB32 RAB8B RASA2 RBBP5 RBMS1 RBMXL1 RFX5 RFX7 RGS18 RNF111 RNF141 RPL11 RPL17 RPN1 RPS27L RSBN1
RSL24D1 RSRP1 RWDD4 S100A11 S100A8 S100A9 SCAMP2 SDF2L1 SEC16A SEC61G SEM1 SENP3 SERP1 SERPINE2 SET SGMS2 SGO2 SH3BGRL3 SH3BP5L SIRAL2 SLA SLC22A3 SLC25A14 SLC28A2 SLC30A5
SLC35E3 SLC36A4 SLC38A1 SLC71A2 SLPI SNHG4 SNHG5 SNHG6 SNORD47 SNRPD1 SPCS1 SPCS2 SPCS3 SPIN1 SPTSSA SSR1 ST8SIA4 STAP1 STMN1 TAF5 TASOR TBC1D2B TCEANC TCF20 TDG
TENT5A TFDP1 TFEC THBD TIAL1 TIPIN TM6SF1 TM9SF3 TMA7 TMBIM6 TMED7 TMED9 TMEM165 TMEM170B TMEM18 TMSB4X TMX4 TNFAIP8 TNKS2 TRAM1 TRAPPC8 TRIM21 TRIM25 TSPAN31 TUBA4A
TYMS UFC1 UFSP2 UGDH UPF3B UQCC5 UTRN VASP VBP1 VDAC2 VPS26A XIST ZBED4 ZBTB14 ZBTB18 ZC3HAV1L ZFC3H1
